Gene set: Capmatinib_Hs 766T
Species: Homo sapiens
Database: Harmonizome dataset Tahoe Therapeutics Tahoe 100M Perturbation Atlas
Description: Capmatinib perturbation in Hs 766T cell line (Tahoe Therapeutics)
Set type: drug perturbation
Association: gene-drug perturbation associations by differential expression of gene following drug perturbation
Measurement: gene expression by RNA-seq

Increased expression (100):
SAMD9, IFITM1, IFIT2, LMO7, SULF1, IL1RAPL1, KRT17, CLU, IFI44L, DDX60L, IFIT3, DOK5, FOXO1, TXNIP, PARP14, KLF5, IFIT1, MEF2A, IFITM3, RIGI, LDHA, NEK7, MX1, MYOF, EHF,
MEF2C, PALLD, EXT1, FTH1, ZC3HAV1, EIF2AK2, AOPEP, MX2, PARP4, MBNL2, NRG1, SEMA3C, KTN1, HSD17B2, IFI6, ERC2, MSN, MBNL1, ANXA1, KCNK1, ARRDC3, KRT6A, KCTD12, FOXP1, MECOM,
SEPTIN9, GPRC5A, ARHGAP29, CAV1, RSAD2, BCL2L1, MT1E, LIFR, VPS35, TJP1, DPY19L1, STAT1, APP, GBP4, STAG2, DPYD, OSMR, IFI44, ETS1, HERC6, AKAP9, PLPP6, GPBP1, TSC22D1, LNPEP,
TNRC6B, PLPP1, XRN1, KLF3, SERPINB5, LY6E, JAG1, ADAMTS1, PLAT, GNPDA1, DSPP, RPS4X, SLC6A6, TAGLN2, PCM1, PLA2R1, CCL5, KMT2A, TXNRD1, RLIM, YBX3, TGM2, SAR1A, PTK2, ADAMTS6

Decreased expression (100):
PTMA, HSPA5, MTSS1, CD55, RPL35A, RPLP1, HSP90B1, STC1, SLC35F3, TPT1, HMGA2, INTS6, ZMYND8, BLCAP, RPLP2, RPS24, KCNMA1, HM13, HIVEP3, RPL36A, CAVIN1, RPS25, RPS13, RABGEF1, EGR1,
SLC25A37, RPL31, SERPINE1, TMSB10, HLA-B, RPS21, RPL34, ANXA2, ST3GAL6, CEMIP, RALY, SIPA1L3, GNAS, SPINK5, HERC4, S100A10, SEC31A, YWHAB, RPS27A, AGAP1, RPL37A, SEMA4A, MDM2, TRA2A, RPS27,
FSCN1, BCAR3, VDAC1, STAU1, PTP4A2, CUX1, RUNX1, SERPINE2, ANKRD11, PSD3, IER3, FLNB, RPL12, TM4SF1, TUBB4B, NTSR1, NUMB, HNRNPA2B1, ERGIC1, KDM3A, DOCK4, RAI14, EIF2S2, CMIP, RAD51B,
ACTG1, NAV2, CTBP2, CDK6, PPARG, ASXL1, KIAA1217, MINDY2, ENO2, DLG1, TMEM165, ANTXR2, JUN, TPTEP2-CSNK1E, HNRNPH1, KDM4B, S100A6, SYN3, RTN3, ADIRF, SULF2, HSPG2, ABI3BP, FBXO11, MAP4K4
